Set: GSE193258,GSE193259 5 V 13 OSIMERTINIB HUMAN
Species: Homo sapiens
Database: Enrichr library RummaGEO DrugPerturbations 2025
Study: GSE193258, GSE193259
Set type: genes differentially expressed after treatment with a drug or compound
Resource: https://rummageo.com/

Up-regulated or higher (1108):
AXIN2, ROGDI, HERC1, KCNH1, CNOT12, INPP4A, DYRK1B, TOGARAM1, ZBTB38, MAPK1IP1L, HCN4, SRPK2, ARHGAP9, NRBP2, JAK1, SLFN13, BTN3A2, VPS9D1, PIP5K1B, RETREG1, SPINT1, ZNF554, HLA-A, NUB1, GAA,
DYNLT3, COL4A6, GCNT4, EXT1, P4HA2, CHAC1, GRID1, MBTPS1, CTSB, SFMBT2, UAP1L1, FAXC, SLC2A10, CORO2A, BLOC1S5, PALLD, CYB5B, NCF2, RHOB, RGS9BP, ADGRB1, ZNF135, RIPK1, IFIT3, ZNF70,
RAB3GAP1, GPSM1, PNPLA2, SLC6A14, TNFAIP8, MPG, RAB30, PCBP3, HSD17B4, TTC21B, BEAN1, EHD2, TRPM7, TMEM255B, UTRN, CERCAM, TIMP2, LTBP1, RNF216, F13A1, VMAC, STAT4, AGA, SIPA1L2, KDM6A,
RASGRP1, ANGPTL2, GATAD1, HPS5, FAM177A1, NAV2, APBB2, PRSS22, AP4S1, PTPN21, PCDHB6, COL16A1, DDX60, RPL9, SLC49A4, NSMCE3, TMUB2, CBLN3, MRTFA, BCL2L2, IFI27L1, ATP9A, AP4E1, POMT1, SCARB2,
BCOR, C1D, ZNF454, ARHGAP20, ARID5B, SHROOM3, AJUBA, P4HB, WIPF1, AGER, FKBP3, APBA2, CDPF1, PALM, RASSF3, H2BC12, RASGEF1B, SEC23A, ZXDB, SORL1, NBEAL1, SPINK1, SMIM30, BMP1, RELL1,
CRLF1, KRT16, DLL1, COX19, HLA-F, ARHGAP44, SEMA5A, LYPLAL1, MVP, RTL5, PON2, BMF, PXDC1, SEMA3A, ABHD4, PHETA2, CPNE4, ARHGAP28, IDUA, DSC3, SGSH, FCGRT, SSBP2, WDR41, DLGAP4,
ACD, RNF144B, NCSTN, MXRA7, CCNDBP1, SLC7A8, TMEM165, GJA1, EEF1A2, TC2N, PDGFA, CREG1, SERINC2, SLC16A14, ATOSB, SPG11, IRF6, C6orf132, IRF1, SAMD9, DRD1, GOLGA6C, GUSB, TWIST2, NRSN2,
TOR1AIP2, IQSEC2, CYFIP2, ZNF431, TNFSF13, SPOCK2, TBL1Y, C17orf107, ERAP1, LRRC3, MPZL1, LAMC1, BMP4, MAP3K9, WDR91, MYCBP2, PTPN14, OR2A7, OLFML2A, CAMK2D, PIKFYVE, TCP11L1, TRAM1, SLC41A2, GGT7,
DAAM1, TXNDC16, PCYOX1, PRODH, STARD5, DSCAML1, PDZD2, APOL1, CEACAM1, KLHL20, GBGT1, SYT13, DUSP28, LFNG, EXOC4, EEPD1, SNX19, CLIC5, ERBB2, PGM2L1, CCBE1, NECTIN3, IRX2, TRANK1, CITED2,
TOR1AIP1, MYLK, CTSD, GPR27, TBL2, PARP11, GTF2IRD1, MANBA, PAPLN, BLCAP, PPBP, ATG2B, FN3K, TSPAN8, HAND1, NCMAP, GSAP, AKAP6, ARMCX4, SLC26A5, DDIT3, PELI1, LTBP4, CYTH3, EN2,
ZNF471, KBTBD12, RGS11, LHFPL6, LYLDT1, SEC31A, ARHGAP5, PLXNA3, DUOX1, SERINC3, WARS1, H4C15, DCAF5, ERAP2, MMP11, SLC35F5, GPX8, MCC, CLDN8, SPATA20, ATP8B2, UTY, RAI2, PGBD5, NRCAM,
NAGK, MAN2B1, WNT10A, DGCR2, CASK, EDEM2, LRP10, USP42, MERTK, SIDT2, HOXD4, ARHGEF26, MAPK8IP2, USP9X, CTNNA1, ABCC10, CPNE1, CERS6, TP53I3, MIB1, STEAP2, HOOK3, BET1, ATF6, ATP6V1G1,
CCND2, OCM, ALKAL1, PTPRT, GLMN, RNF141, PCSK6, EDIL3, SNX6, VPS50, MS4A15, HDAC6, SEPTIN8, BCL11B, BCL2L13, SDF2, SMTNL2, PBXIP1, DUSP8, TTLL11, PRSS8, OSBPL5, C1GALT1, SMIM13, SPMIP5,
FAXDC2, TMEM132E, ARFGEF2, B4GALT1, LACTB, HGSNAT, PGCKA1, HLA-DMB, FAT4, C8orf48, LINGO1, SP140L, SNRPN, TARS3, NBPF10, VASN, ABCA12, CLMN, ATP6V1E1, MFGE8, KISS1R, SNED1, EFNA1, FAM171A1, SUSD6,
IQCJ-SCHIP1, VWA2, KHNYN, COL23A1, FRMD3, TRIM3, EXOC5, ISG20, OPN3, HEXA, PID1, OLFM2, SGSM1, CTIF, MYO1B, RAB40B, FBXL20, TTYH3, CENATAC, ATL1, PCDHB3, HOXD1, FAM171B, CFH, LRRC57,
LIMS1, DCBLD1, SMIM29, BBS9, GLI3, CDH6, TMPRSS6, ITFG1, CTSS, MED15, PPFIBP1, SARAF, PLA2G4C, EXOC6B, HEATR5A, CMKLR2, GSPT2, CLSTN2, RAP1GAP2, ZBP1, DIRAS1, COL4A4, SCUBE2, PCDHA4, LITAF,
MIMS2, AFF1, ANKRD13A, MAP4K5, NPC1, RALGAPA1, ZFP92, KLK10, PROS1, THTPA, COPZ2, SDK2, STXBP5, PDE5A, BET1L, KMT2C, ZNF81, H2BC5, SLC9D1, ARHGEF10L, MID1IP1, PHLDA3, C5, SLC16A4, TP53I11,
FBN3, FZD10, TNFSF15, CSRP1, GPNMB, BLTP3A, DUSP10, MIDN, PITX2, SLC35B3, ATG14, WASL, SHC2, SLC22A3, SLFN5, ZFY, GPRIN2, LDB2, SFTPA2, GAL3ST3, GNPTG, ANXA4, ABAT, PDGFC, JKAMP,
DOK5, MBIP, APOL2, H1-2, SLC7A6, SNAP23, PDXDC1, RIOK3, TXNDC11, PMS2, PEG3, RO60, TBCEL, ARL2BP, PCDHA2, SMPD1, TMEM63B, RABGAP1L, SPPL2A, MYH10, ZC3H14, DKK3, RPS4Y1, ILK, TRIM56,
EVL, PLCE1, PRMT2, EVC2, CNTN5, SFTA2, VSTM2L, SETX, PFKFB2, GLS2, RASGRP3, ZNF618, PLD5, PABIR1, CWH43, SPPL2B, SEL1L, CNPY4, GPR12, MSX2, STEAP1, TTC9, BAMBI, OS9, DYNC1LI2,
NBEA, STOM, AGO4, IST1, STAM2, AHR, PCLO, BMPR2, SMARCA2, ZFYVE28, RAPH1, WNT5A, B3GNT9, ARC, ZKSCAN1, AP5M1, TMC7, ECHDC3, TIAM2, H2BC4, IRF5, JMJD7-PLA2G4B, CYP20A1, SLC26A11, TNFSF12,
FBXL7, PNPLA7, SCCPDH, IL16, NPPB, NEO1, SPMIP4, SLC25A29, NAA30, OSBPL7, CNNM1, AKR1E2, CCPG1, GGCX, PARP6, CAPZA2, APOL6, CDC42SE2, ENTREP1, ANKDD1B, TUB, RNF138, RGS7BP, GRN, DDX3Y,
VPS35L, MAP3K2, ATXN7L1, GADD45G, SGCE, TACC2, CTTNBP2, N4BP1, TGFBR2, SMAD6, TMEM150A, CASD1, KCNG1, VPS13C, SAMD9L, L3MBTL3, HPN, CTSF, TMEM59, USP9Y, NEK11, SH3BP5L, ZDHHC4, KCTD12, ANKIB1,
ADAR, CREB3L2, PPP1R13B, GPR137B, HLA-C, ANXA2, FAM220A, TRPM4, PYCR1, NIPAL3, NEDD9, TACC1, SLC46A3, STK38, B3GALT5, HOXD3, UHMK1, PIGS, GSTT2B, GPC2, KCNT2, BRINP1, ZNF195, UBL3, MAPRE2,
ITGB6, ABCA7, DNAJC16, TPPP, SLCO2A1, HLA-B, PAPSS1, PARD3B, ZFYVE26, SH3BGRL, ANK1, AKAP5, SLC29A4, MTCL2, CALCOCO2, NFAT5, MSI2, ARL10, DMXL1, EXD2, DNAL1, OLFM1, IGFBP7, LGALS3, NKX2-1,
PHTF2, ZNF608, CERT1, CYP2S1, CHIA, HNF1B, ZIK1, REST, SLC22A5, SUCO, PSMB8, HSPB8, PARP14, ZBED2, SLC1A4, TRPV6, C14orf132, PCDH7, STK32A, SELENBP1, STAT1, PROCR, SOS2, TNRC6C, EPB41L4A,
TANC1, C6orf89, EIF2AK1, LRRC37A3, COPB1, KRT80, ASAH1, KIF13A, HECTD1, ZNF275, CGNL1, B4GALNT3, SOX11, VPS41, PSG6, IRF8, MYCN, MOCS1, MMP24, TMPRSS11F, ADGRG2, CPA6, CCDC71L, MAMDC2, POMC,
COL8A1, KLHDC7A, GATA4, RNF43, ADRA2C, ITGAV, RAB27A, CDH2, CFAP46, PLEKHA1, BACE1, ARSA, KLRF1, C4A, RCAN2, CD40, PGM5, CUL7, F2R, CYBC1, ASDURF, NCOA7, STRN3, SOX4, ODR4,
KLHL22, FSCN2, MDK, USP25, TOX4, GTF2IRD2B, USP18, GULP1, NAV3, NABP1, TULP4, ENPP5, CMTM3, SMIM10L2B, LY96, H2AC6, TECPR1, ATP6AP2, DIP2C, BAAT, TRIP11, CLDN23, RASSF10, TBC1D2, EIF1AY,
SNX25, GASK1B, MICA, IL17RA, MFSD11, MAFB, MMP24OS, ERP44, STK17B, ZFP36L1, MDGA1, FGD4, SPNS1, CDK6, NXN, SYTL2, CHD8, APLP2, LRRN2, IFI16, CES2, STYX, PORCN, DCBLD2, BTN2A2,
UBE2Q2, KLF5, NAGLU, RASSF7, ANOS1, SLC30A4, PSMB9, PTK6, CFAP251, LRRTM1, ACTR10, CRACR2B, RAB15, MAGED2, H2AC11, ARFGAP3, ATP7A, FOXN3, LRRC75B, MAN2A2, MARVELD2, ASNS, COL17A1, CLIC3, EGLN3,
NFATC3, CCDC40, TCEAL6, MMP14, ACVR1, RPL17-C18orf32, KDELR2, CEMIP2, DICER1, KATNAL1, HELZ2, DAPK2, STAT3, PRAF2, SUGCT, CALD1, MPP7, CDHR1, MTMR3, DKK2, TRIM4, C1orf198, DACT1, VAMP2, DST,
RIGI, IFIH1, LPIN2, WBP1, CDR2L, PPP3CA, RSAD2, BLVRA, TMPRSS2, CCDC89, PLAAT3, TMEM87A, CBFA2T3, KIDINS220, ARSD, NSG1, DTD2, LNPEP, MPPE1, SLC38A10, MFSD6, GSN, TLE4, PAFAH2, GRIPAP1,
SOD3, LGALS3BP, EBF4, KLKB1, EVPL, KRCC1, UBE2H, CYB5R1, MMP2, KCNQ1, NEDD4, RAB2B, TNS1, YIPF3, EVA1A, ST6GAL1, BDNF, LPGAT1, CDYL, ADAMTS5, DDX6, RAB19, CYP4V2, CALU, KITLG,
LGR5, ZFAND5, FERMT2, UBE2M, TRPC4AP, SLC16A7, NACC2, LZTR1, KBTBD11, TINF2, C1orf116, PLPPR3, CD7, PLD3, B2M, SFT2D2, PHYHIPL, PHKB, NOMO3, PRLR, MYO5C, ST6GALNAC2, DAPK1, RAB6B, RDH10,
PON3, BTN3A1, CACNG4, SYNPO, CDH11, PTAR1, ZNF451, UBE2L6, AUTS2, EPHA3, TMEM248, RAB3B, LGALS9, SRP54, LLGL2, TGM1, IFNGR1, CAVIN2, MKX, ZG16B, PPM1K, SNTB1, AS3MT, CD151, ZNF528,
GSKIP, AHNAK2, LACTB2, TRIM21, PPP1R9A, SCAPER, STAT2, KDELR3, SLC71A2, RORA, COL5A1, HABP4, PHYH, ARHGEF12, MICALL2, PPL, CUX1, ZBTB4, FKBP9, HERPUD2, GOLGA8K, ADM2, BLZF1, MYORG, LURAP1L,
SPTB, TMEM184A, EXOC1, NRXN3, GRAMD1A, MUC1, RETREG3, SCAMP2, NPBWR2, SNX27, HECW2, TAPBP, CNRIP1, SLC12A4, NOP9, DMRTA2, PPP1R16B, XKR7, RHBDF1, COBLL1, SNTA1, TP53INP2, METAP2, PJA2, TNFRSF19,
ADAP2, FZR1, FIGNL2, TMEM200B, SERPINB7, CPLANE1, ECM1, DAB2, ARRB1, ARHGEF38, UBR1, SRPX, SLC34A3, KIF26A, CHST10, PNKD, TMEM98, APOH, LGMN, HOXB13, ZNF462, GPRC6A, MSLN, UBR3, IQCE,
CACNA1H, SPATA6, LYST, TCN2, NXPH2, COL22A1, VWA5A, GLIS2, EPS8L2, CARD16, RUNX3, SLC22A23, CAV1, TMC6, RGPD8, TSC22D3, MAGEH1, GARRE1, EPB41L3, UNC13B, KCNK6, PIEZO2, CNTNAP3C, MYL9, ANKRA2,
HTRA1, CDK14, GANC, MUC3B, TBC1D25, CTSO, CDC42BPG, TUBA1A, SLC39A9, PSTPIP2, DENND6B, MZF1, XPR1, H2BC21, TSPAN13, TCF7L1, PLXNB2, MFSD6L, HORMAD1, SGCB, EML1, ANXA1, DAD1, NOTUM, DAB2IP,
DTX3L, BCL2L15, FLRT3, MAP1LC3B, NDNF, ALCAM, CST1, TBX3, FAM20C, RBPMS, KLHDC2, RHOU, CLDN3, MTARC2, MXD4, TCEA3, DPY19L1, FZD5, HOMEZ, FAM187A, IVL, AKAP9, SIL1, TMEM127, DYNLRB1,
ZFYVE1, HLA-E, GAN, DTX3, SRC, GSTT1, SMOX, HLA-DMA, TM9SF1, ZDHHC11, WDFY4, SOCS1, COG5, GAS6, TGFB2, RNF103, KIAA0040, ACBD3, GFOD1, HMGCLL1, CAPN5, TMSB4Y, ORMDL3, ZDBF2, CAV2,
AAK1, COL4A1, RC3H2, FGFR2, TOM1L2, SPTSSA, GPR107, FRAS1, MMAB, EIF4E3, CYP39A1, CDH24, BCAS3, KRTAP5-1, CACNA2D3, STS, IRF7, GLRB, SPRR3, LRRC36, TMOD2, GPC4, ITIH5, BEX2, ZNFX1,
NCKAP5, MAOA, CHSY3, TEK, EPHB3, ANKRD29, GALNT18, CA13

Down-regulated or lower (1565):
AAAS, AAMP, ABCC2, ABCD1, ABCD3, ABHD10, ABHD14B, ABHD5, ABRACL, ABTB3, ACADM, ACADVL, ACAP2, ACBD6, ACP6, ACP7, ACSS1, ACTL6A, ACTL8, ACTR3B, ACY1, ADAMTS12, ADCY6, ADGRA3, ADGRL1,
ADISSP, ADNP2, ADORA2B, AFAP1L1, AFG3L2, AGAP1, AGO1, AGPAT5, AGTRAP, AHCYL1, AHSA1, AIFM1, AIFM2, AIRIM, AJM1, AK1, AK2, AK8, AKAP8, AKR1B10, AKR1C3, AKT1S1, AKT3, ALAS1, ALDH16A1,
ALG3, ALG8, ALKBH1, ALMS1, ALPK3, ALX1, AMPD2, ANAPC5, ANAPC7, ANGPT1, ANKRD13D, ANKRD27, ANKRD28, ANO1, ANPEP, ANXA7, AP1S1, AP2M1, AP2S1, APEH, APOBEC3C, APOO, APPL1, ARAP1, ARAP3,
ARHGAP27, ARHGDIB, ARHGEF1, ARIH2, ARL13B, ARL14, ARL17B, ARL2, ARL6IP4, ARL8B, ARPC3, ARPC4-TTLL3, ASAP1, ASB13, ASIC1, ASMTL, ASPH, ASPNAT, ATAD3B, ATG4B, ATG7, ATN1, ATOX1, ATP13A1, ATP1A4,
ATP5F1A, ATP5F1B, ATP5F1C, ATP5F1E, ATP5MC1, ATP5MC2, ATP5MC3, ATP5ME, ATP5MG, ATP5MJ, ATP5PB, ATP5PD, ATP5PF, ATP5PO, ATP6V0A4, ATP6V1C1, ATPAF1, ATRIP, ATXN7L3, ATXN7L3B, AUP1, AURKAIP1, AXL, AZIN1, AZIN2,
B3GNT3, B4GALT5, B9D1, BABAM1, BAG2, BAHD1, BARX2, BAZ2A, BCAP31, BCAR3, BCAS2, BCAT2, BCCIP, BDH1, BEND3, BHLHE41, BNIP1, BOLA2-SMG1P6, BRD1, BRI3BP, BRIX1, BRK1, BTBD3, BTN3A3, BZW2,
C11orf98, C17orf58, C19orf53, C1GALT1C1, C1orf174, C1orf210, C1QBP, C2CD2, C6orf15, C8orf74, C8orf76, CACNG6, CACNG8, CACYBP, CALHM2, CALM3, CAMK2N1, CAMKK1, CAND1, CAPZA1, CARM1, CARS2, CBR3, CBX3, CCDC12,
CCDC124, CCDC47, CCDC51, CCDC59, CCDC9B, CCNG1, CCNI, CCT2, CCT4, CCT5, CCT6A, CCT7, CCT8, CD68, CDC123, CDC25A, CDC37, CDC42BPB, CDC42EP4, CDC7, CDCA7, CDCA7L, CDCP1, CDK11A, CDK2AP2,
CDK7, CEBPB, CELF1, CEP57L1, CEP83, CERS1, CETN2, CFAP298, CFAP36, CHCHD1, CHCHD10, CHCHD2, CHCHD4, CHD4, CHD7, CHERP, CHKA, CHML, CHMP4C, CHORDC1, CHRAC1, CHRNB1, CHST11, CHTOP, CIMIP2C,
CIP2A, CISD1, CLASRP, CLCC1, CLMP, CLNS1A, CLPB, CLUH, CMAS, CMBL, CMC1, CMSS1, CMTM6, CMTM7, CMTM8, CNBP, CNOT10, CNOT3, COA4, COA7, COIL, COL13A1, COLEC12, COMMD8, COMTD1,
COPS7A, COPZ1, COQ3, COQ8A, COX14, COX6A1, COX6B1, COX6C, COX7A2, COX7A2L, COX7B, COX7C, CPAMD8, CPNE3, CPNE7, CPOX, CPSF3, CRNKL1, CRTAP, CRY1, CS, CSAG1, CSAG2, CSAG3, CSDE1,
CSF2RA, CSNK2A2, CSTB, CSTF2T, CTDSPL, CTNNB1, CTPS1, CUEDC2, CUL2, CUL3, CXXC1, CYCS, CYP11A1, CYP27C1, CYRIB, CZIB, DALRD3, DAND5, DARS2, DAZAP1, DBNDD2, DCAF1, DCAF13, DCAF15, DCAF8L2,
DCLRE1B, DCP1A, DCTPP1, DCUN1D5, DDX11, DDX20, DDX39A, DDX39B, DDX46, DDX47, DDX51, DDX54, DELE1, DENND6A, DENR, DERL1, DFFA, DGKG, DHFR, DHPS, DHTKD1, DHX30, DHX32, DHX33, DHX34,
DHX37, DHX9, DLGAP3, DLST, DMD, DMKN, DMRTA1, DMWD, DNAAF5, DNAJB1, DNAJB12, DNAJB6, DNAJC13, DNAJC14, DNAJC15, DNAJC21, DNAJC8, DNAJC9, DNM1L, DNTTIP2, DOK3, DPH2, DPH5, DRG2, DVL1,
DYNC1LI1, DYNLL1, E2F5, E2F8, EBNA1BP2, EBPL, ECD, ECHDC1, ECSIT, EDEM1, EED, EEF1A1, EEF1AKMT4, EEF1B2, EEF1D, EEF1E1, EEF1G, EEF2, EFHD2, EHBP1L1, EIF2B1, EIF2B3, EIF2B5, EIF3D, EIF3E,
EIF3G, EIF3H, EIF3I, EIF3L, EIF3M, EIF4B, EIF4G1, EIF4G3, EIF5, EIF5A2, EIF5AL1, ELAVL1, ELF4, ELOF1, ELOVL1, EMC2, EMC3, EMG1, EML6, ENO1, ENSA, ENTPD6, ENY2, EP400, EPHX3,
EPN2, EPS8, ERCC1, ERCC3, ERH, ERI3, ESD, ESRRA, ESX1, ETF1, ETFB, ETV4, EWSR1, EXOSC10, EXOSC5, EXOSC7, EXOSC8, EXOSC9, EZH2, EZR, F12, FABP5, FAM131C, FAM170A, FAM174B,
FAM20B, FAM216A, FAM25G, FAM32A, FAM53C, FANCD2, FAR2, FARSB, FASTKD4, FASTKD5, FBH1, FBL, FBXL6, FBXO27, FBXO41, FBXO45, FBXO5, FBXW9, FCF1, FCHO1, FGF12, FGFR1, FIBP, FKBP1A, FKBP4,
FOXJ3, FOXO3B, FOXRED1, FRG1, FSTL5, FUBP1, FUS, FXR1, FXYD5, FYTTD1, G3BP1, GABRE, GADD45GIP1, GALNT14, GALNT17, GALNT6, GAPDH, GART, GATA3, GATC, GCDH, GCLM, GDI2, GEMIN4, GEMIN7,
GET3, GFUS, GGCT, GINS4, GJD3, GLB1L2, GLE1, GLOD4, GMPPB, GMPS, GNAI3, GNG5, GNL2, GNL3, GNPDA1, GPNMB, GPR158, GPR63, GPSM2, GRAMD2A, GRIN2D, GRK2, GRPEL1, GRSF1, GSR,
GSTO1, GTF2F2, GTF2H1, GTF2H2C_2, GTF3A, GTPBP3, GTPBP4, H3-3B, HACL2, HADHA, HASPIN, HAT1, HAUS8, HBS1L, HCAR1, HCAR2, HDAC1, HDAC2, HDDC2, HEATR1, HEBP2, HERC4, HHEX, HINT1, HKDC1,
HMBS, HMG20B, HMGA1, HMGB1, HMGB2, HMGXB4, HNRNPA1, HNRNPA2B1, HNRNPA3, HNRNPAB, HNRNPC, HNRNPF, HNRNPK, HNRNPL, HNRNPM, HNRNPR, HNRNPUL2, HOMER3, HOOK2, HPRT1, HRNR, HS6ST2, HSF1, HSP90AA1, HSPA14,
HSPA1A, HSPA1B, HSPA4L, HSPBP1, HSPD1, HSPE1, HTATSF1, HYDIN, HYI, IBA57, IDH3B, IFRD2, IFT56, IFT57, IFT88, IGF2BP2, IGFBP6, IL18R1, IL4R, ILF3, ILKAP, IMMT, IMP4, IMPDH2, INA,
INCENP, ING1, ING5, INTS11, INTS13, INTS4, INTS8, IP6K1, IPO8, IPPK, IQSEC1, IRF3, IRS2, ISCU, ISYNA1, ITGB1BP1, ITGBL1, ITPR1, ITPR2, JAGN1, JRK, KAT8, KCNC4, KCNH8, KCNK5,
KCTD6, KDELR1, KDM2A, KDM4A, KHDC1, KHDRBS1, KIAA1549L, KIF15, KIF2C, KLHL17, KLHL9, KLK6, KLK8, KPNB1, KRI1, KRT8, KRTAP11-1, KXD1, KYAT3, LAMA4, LAMTOR5, LAPTM4B, LARP4B, LARP7, LARS1,
LARS2, LAS1L, LBR, LDHA, LDHB, LETM1, LIMD1, LLPH, LOC112694756, LOXL1, LOXL3, LRCH3, LRP12, LRPPRC, LRRC8B, LRRC8D, LRRC8E, LSM3, LSM4, LSM5, LSM6, LSM7, LTA4H, LTBR, LTO1,
LTV1, LY6K, LYAR, LYPD3, LYRM1, M6PR, MACROD2, MAF1, MAGEA12, MAGEA2, MAGEA2B, MAGEA3, MAGEA4, MAGEA6, MAGEB16, MAGEC1, MAGI1, MAGOHB, MAN1A1, MAN1A2, MANSC1, MAP2K7, MAP7, MAP7D3, MAPK13,
MAPK15, MAPKAPK3, MAPKAPK5, MARK3, MAT2A, MAVS, MBD6, MBOAT7, MCCC2, MCFD2, MCM8, MCTS1, MCU, MDN1, MECOM, MED12, MED13L, MED25, MED30, MED4, MED8, MEN1, MESP1, METAP1, METAP2,
METTL2A, METTL6, MGME1, MGST1, MICB, MICU1, MKKS, MKRN2, MLEC, MLF2, MLH1, MMACHC, MNS1, MOCOS, MOK, MORN2, MOV10, MPRIP, MPV17L2, MRE11, MRFAP1, MRGBP, MROH6, MRPL1, MRPL10,
MRPL11, MRPL13, MRPL14, MRPL15, MRPL16, MRPL18, MRPL20, MRPL30, MRPL34, MRPL37, MRPL38, MRPL4, MRPL40, MRPL41, MRPL44, MRPL47, MRPL48, MRPL49, MRPL51, MRPL57, MRPL58, MRPS15, MRPS16, MRPS17, MRPS2,
MRPS22, MRPS25, MRPS26, MRPS27, MRPS30, MRPS35, MRPS5, MRRF, MRTO4, MSH2, MSH6, MSL3B, MSRA, MST1R, MTA1, MTA2, MTAP, MTARC1, MTBP, MTDH, MTFP1, MTG2, MTIF2, MTMR1, MTMR14,
MUTYH, MVB12A, MYC, MYCBP, MYG1, MYH15, MYL12B, MYL6B, MYO18A, MYO9B, NAA20, NAA25, NABP2, NACA, NAF1, NALCN, NAP1L1, NARS2, NASP, NAT10, NAXD, NCBP2, NCBP2AS2, NCCRP1, NCKIPSD,
NDC1, NDUFA1, NDUFA10, NDUFA12, NDUFA3, NDUFA9, NDUFAB1, NDUFAF2, NDUFAF4, NDUFAF6, NDUFB5, NDUFB9, NDUFC2, NDUFS5, NDUFS6, NDUFV1, NDUFV2, NEK4, NELFA, NELFCD, NFE2L3, NHP2, NHSL3, NIFK, NIT2,
NKRF, NKX2-5, NLE1, NLN, NLRP2, NME1, NME2, NME4, NME6, NOB1, NOC2L, NOD1, NOG, NOL11, NOL12, NOM1, NONO, NOP10, NOP14, NOP16, NOP53, NOP56, NOPCHAP1, NOTCH3, NOVA2,
NPIPB3, NPM1, NPRL2, NR0B1, NR1H2, NR1H3, NR2F1, NR2F2, NR2F6, NRARP, NRAS, NRDC, NSA2, NSD2, NSMCE2, NSUN2, NT5C, NT5DC2, NTAQ1, NTMT1, NUDCD1, NUDCD2, NUDT5, NUDT6, NUP107,
NUP155, NUP210, NUP35, NUP37, NUP50, NUP85, NUP88, NUS1, OAF, OBI1, OLA1, OPA3, ORAI1, OSBPL2, OTUD6B, OVOL1, OXNAD1, P2RX5, PA2G4, PABIR2, PABPC1, PABPC4, PADI2, PAGR1, PAICS,
PAIP1, PALD1, PALS2, PANK2, PANK4, PARG, PARL, PARVB, PASD1, PATZ1, PAX6, PAX8, PCBD1, PCBP2, PCCB, PCGF2, PCNA, PCOLCE2, PCYT1A, PDCD5, PDCD6, PDCD6IP, PDE12, PDHA1, PDHB,
PDHX, PDIA6, PDSS1, PEBP1, PES1, PET117, PEX5, PFDN2, PFDN5, PFKM, PFN2, PGAM4, PGAM5, PGK1, PGLS, PGRMC1, PHB2, PHC1, PHF14, PHF3, PHGDH, PHTF1, PIH1D1, PINX1, PIR,
PITRM1, PKN1, PLA2G2F, PLCXD1, PLEKHG4, PLPP2, PMEPA1, PNKP, PNPO, PNPT1, POLD2, POLD3, POLR1B, POLR1D, POLR1E, POLR2F, POLR2G, POLR2H, POLR2K, POLR3A, POLR3B, POLR3E, POLR3K, POMGNT2, POMT2,
POP5, PPA1, PPAN-P2RY11, PPARG, PPCDC, PPCS, PPHLN1, PPIA, PPIB, PPIE, PPIF, PPIH, PPM1J, PPP1CA, PPP1CC, PPP1R16A, PPP1R7, PPP2R5C, PPP4R3C, PPP5C, PPP6R1, PPP6R3, PPT1, PRDX1, PRDX3,
PRDX5, PRELID3B, PRIM1, PRKAG1, PRKAR2A, PRKCA, PRMT1, PRMT3, PRMT6, PRNP, PROM2, PROSER1, PROSER2, PRPF19, PRPF38A, PRPF38B, PRPS1L1, PRPS2, PRR13, PRR7, PRRT1, PRSS21, PSIP1, PSMA2, PSMA5,
PSMA7, PSMB1, PSMB2, PSMB7, PSMC2, PSMC3, PSMC5, PSMD10, PSMD2, PSMD9, PSRC1, PTBP1, PTDSS1, PTGES3, PTGFRN, PTGIS, PTGR3, PTK2, PTP4A2, PTPMT1, PTPN1, PTPN11, PTPN20, PTPRF, PTRH2,
PUDP, PUF60, PUS1, PUSL1, PWP1, PWP2, PYDC1, QARS1, QRICH1, QTRT1, RAB31, RAB34, RAB43, RAB8A, RABGGTB, RACK1, RAD18, RAD21, RAD23A, RAI1, RAMP1, RAN, RAPGEF5, RARS1, RASAL1,
RBBP7, RBFA, RBIS, RBM15B, RBM17, RBM19, RBMX, RBMX2, RBMXL1, RBSN, RCC1, REPS1, RER1, REXO2, RFC4, RFC5, RFT1, RFX1, RHOA, RHOF, RHPN1, RIPK4, RMDN1, RNASE3, RNASEH1,
RNASEH2B, RNF126, RNF2, RNF220, RPF1, RPIA, RPL10A, RPL11, RPL13A, RPL14, RPL15, RPL17-C18orf32, RPL18, RPL18A, RPL19, RPL21, RPL22, RPL22L1, RPL23, RPL23A, RPL26, RPL26L1, RPL27, RPL27A, RPL28,
RPL29, RPL3, RPL30, RPL31, RPL32, RPL34, RPL35, RPL35A, RPL36, RPL36A, RPL36A-HNRNPH2, RPL37, RPL37A, RPL38, RPL39, RPL39L, RPL4, RPL41, RPL5, RPL6, RPL7, RPL7A, RPL7L1, RPL8, RPLP0,
RPLP1, RPLP2, RPP25, RPP38, RPS10, RPS10-NUDT3, RPS11, RPS12, RPS13, RPS14, RPS15, RPS15A, RPS16, RPS17, RPS18, RPS19, RPS2, RPS20, RPS21, RPS23, RPS24, RPS25, RPS26, RPS27, RPS27A,
RPS28, RPS29, RPS3, RPS3A, RPS4X, RPS5, RPS6, RPS7, RPS8, RPS9, RPSA, RRP1B, RRP9, RRS1, RSL1D1, RSL24D1, RTCA, RTEL1, RTL8A, RUMY2, RUVBL1, SAAL1, SACK1H, SAMD1, SAP18,
SAR1A, SARS1, SARS2, SART3, SBK3, SBNO1, SCAMP5, SCAP, SCLY, SDAD1, SDHA, SDHB, SDHD, SEC13, SEC22C, SEC24C, SEC61G, SEH1L, SELENOI, SENP2, SERBP1, SET, SETD1A, SETD2, SETD5,
SF1, SF3A3, SF3B3, SF3B5, SF3B6, SFMBT1, SFSWAP, SH3BP1, SH3PXD2A, SH3RF3, SH3TC2, SHC1, SHISA5, SHISA9, SHMT1, SIGMAR1, SIM2, SIN3B, SIX2, SKI, SLAIN1, SLBP, SLC16A1, SLC16A5, SLC18B1,
SLC19A1, SLC20A1, SLC25A12, SLC25A14, SLC25A19, SLC25A3, SLC25A32, SLC25A38, SLC25A5, SLC25A6, SLC35F2, SLC39A4, SLC45A3, SLC45A4, SLC49A3, SLC5A6, SLC6A17, SLC6A6, SLC6A8, SLIRP, SLITRK1, SLPI, SLX1A, SLX9, SMAGP,
SMARCC1, SMARCD2, SMG9, SMIM20, SMIM7, SNRNP40, SNRPA, SNRPA1, SNRPB2, SNRPD2, SNRPD3, SNRPE, SNRPF, SNRPG, SNU13, SNW1, SNX3, SNX5, SOD1, SOX12, SOX13, SOX15, SP8, SPART, SPATA13,
SPCS1, SPIN4, SRCAP, SRFBP1, SRGN, SRMS, SRRT, SRSF2, SRSF3, SRSF7, SRSF9, SS18L2, SSB, SSBP4, SSR2, SSRP1, SSU72, STAG2, STEEP1, STIP1, STK26, STK39, STK4, STOML2, STRIP1,
STRIP2, STT3B, STX10, SUCLA2, SUCLG2, SUDS3, SUGP2, SULF2, SUMF2, SUMO2, SUPV3L1, SVEP1, SYMPK, SYTL3, TAC4, TAF2, TAF4, TAF4B, TAMM41, TARDBP, TASOR, TATDN1, TBC1D1, TBC1D31, TBC1D4,
TBC1D5, TBC1D8, TBCA, TBX6, TCAIM, TCERG1, TCHP, TCIM, TCOF1, TECR, TEX15, TFAM, TFAP4, TFCP2, TFDP1, TFG, TGFBR3, TGM2, THAP12, THAP4, THEM6, THG1L, THOC6, THOC7, THRAP3,
THRB, THUMPD3, TIMCC, TIMM13, TIMM21, TIMM23, TIMM8A, TIMM8B, TIMP3, TIRAP, TKT, TMA7, TMCC3, TMED8, TMEM115, TMEM120B, TMEM126B, TMEM161A, TMEM201, TMEM205, TMEM208, TMEM254, TMEM255A, TMEM258, TMEM38A,
TMEM69, TMPO, TNFRSF10D, TNK2, TNNT1, TNPO2, TOE1, TOMM22, TOMM5, TOMM6, TOMM7, TOMM70, TOP1MT, TOP2B, TOX2, TOX4, TPD52L1, TPI1, TPT1, TRA2B, TRABD, TRAIP, TRAP1, TRAPPC3, TRIM33,
TRIM44, TRIM62, TRIM7, TRIR, TRMT10C, TRMT11, TRMT112, TRMU, TRNT1, TSEN2, TSEN34, TSFM, TSHZ1, TSPAN14, TSPYL1, TSR1, TTC4, TTC9C, TTF2, TTLL12, TUBGCP3, TUFM, TULP3, TUSC2, TUT1,
TWF2, TWNK, TXN2, TXNL4A, TYSND1, U2AF1, U2AF2, UBA52, UBAC2, UBE2E1, UBE2E3, UBE2F, UBE2I, UBE2N, UBE2V1, UBE4B, UBL5, UBR5, UBXN1, UBXN10, UCHL1, UCHL3, UCK2, UNC13D, UNC5A,
UPF2, UQCRB, UQCRC1, UQCRC2, UQCRFS1, UQCRH, USP1, USP13, USP19, USP33, USP5, UTP11, UTP14A, UTP18, UTP20, UTP23, UTP3, UTS2, VANGL1, VASP, VAV1, VCX, VCX3B, VDAC1, VDAC2,
VDAC3, VGLL1, VHL, VIRMA, VPS26A, VPS28, VPS51, VPS72, WARS2, WASF1, WASHC5, WBP11, WDR17, WDR20, WDR3, WDR43, WDR53, WDR54, WDR59, WDR6, WDR74, WDR77, WDR82, WDR90, WFDC2,
WRAP73, XAB2, XRCC6, XRN2, YBX1, YBX3, YWHAE, YWHAZ, ZBTB12, ZBTB18, ZBTB35, ZC3H13, ZCCHC3, ZCCHC4, ZCRB1, ZDHHC3, ZFAT, ZFP36L2, ZFP64, ZIC5, ZNF114, ZNF180, ZNF22, ZNF229, ZNF239,
ZNF300, ZNF317, ZNF35, ZNF384, ZNF473, ZNF48, ZNF572, ZNF581, ZNF706, ZNF721, ZNF740, ZNF768, ZSCAN5A, ZWINT, ZZZ3
